Organism: Homo sapiens
Source: Enrichr library LINCS L1000 Chem Pert Consensus Sigs
Set type: genes differentially expressed after treatment with a drug or compound
Resource: https://maayanlab.cloud/sigcom-lincs/#/Download

Up-regulated or higher (243):
IER5, NR4A1, FABP7, PTH2R, RAB32, LY86, MX1, CIAO3, TSPYL5, TMEM47, UCHL1, RND3, ZNF589, PDLIM5, PSMC6, GTPBP8, SERPINB9, CCNB1, NMB, TYRP1, PLAU, PBX1, NNMT, NUP85, CCR7,
COL4A3, SH3TC1, S100A12, CXCL12, P3H2, MARCKS, HPGD, DLC1, RBP1, SCUBE2, LY6D, PGAM1, FUCA1, FKBP3, WFS1, MB, NUDCD3, LDB3, RGS1, ID3, GALNT7, FXYD1, CTPS1, CCL19, DLD,
S100A7, STAG3, OLFM4, PCDH9, IGF1, CD1C, MYL2, CASQ2, BASP1, IL20RA, ARMCX2, ALCAM, IRF7, JAM3, RNASE6, NOSIP, UGCG, CDC20, TMEM131L, CD48, LY96, ACTA1, EDNRB, KLHL41, COL14A1,
TFPI2, NPR3, AKT3, MZT2A, PIP, JAK1, MYOZ2, MS4A1, IRF8, DNASE1L3, COL4A2, TIMM9, CXCL5, RHOH, MAGEH1, DES, MCOLN1, VIM, LXN, ISG15, FERMT2, IL15, GNG12, LST1, CNPY3,
NETO2, CNIH1, TNNI2, SAMD4A, NEFM, NT5E, FOXE1, RWDD1, UGT2B15, F2RL1, NEBL, DSG3, HBEGF, MAP7, HAVCR1, VCAM1, BIRC3, B4GALT6, TCL1A, SLN, RRS1, THBD, TFF3, ZBTB18, GPX2,
FSTL1, IFI6, MRPS28, ANXA3, CLDN1, TIMM17B, IL7R, HMG20B, SERPINB7, FZD6, EHD1, IL16, CRISPLD2, BHLHE41, HOPX, MFHAS1, GBP1, TLE4, NEFH, SRGN, ATP8A1, TIMM13, HSD17B2, DAPK1, EGR2,
ZC3H13, EDEM1, GJA1, GRK5, LIPG, NOC3L, CD1B, FBN2, MME, TAGLN, POU2AF1, MCM5, GSPT2, GATA3, EFNB2, TXNDC9, CLEC7A, ACTC1, AKR1B1, CKM, IFIT1, HERC6, PAPSS2, IKZF1, SRPX,
RFTN1, GNG11, CIAPIN1, MRPS2, RAMP1, CD81, TSHR, MYL1, TCTA, PBXIP1, RPS4Y1, ACTR10, EVI2A, SELL, HEPH, TSPAN13, CD52, MRPL58, TTN, THBS1, MTERF3, NGRN, ACTN2, KRR1, CDH17,
PNMA1, ICAM2, MYLK, QPCT, RUBCNL, TFF1, GLS, CCN1, RDH14, SLC19A2, PRKCQ, PTDSS1, ABCA12, IGFBP4, BCHE, TSPAN4, CD300A, ORC5, HEY1, HOXB6, RGS4, CD79A, PTPN13, ANXA6, EGLN3,
NOTCH3, CCN2, HMGCS2, NID2, ITPR1, KCNJ16, RELB, MYOM2, TGFBR2, CSRP3, SCD5, TNNC1, MYBPC1, PRMT1, HOXB7, CYTIP, GAS1, CD1E

Down-regulated or lower (247):
ABCC1, ACAT2, ACOX2, ADIPOR2, AFP, AGAP1, AHNAK2, AKR1C1, AKR1C2, ALB, ANXA11, APOA1, APOB, APOC3, AQP5, ARF3, ARF4, ARHGAP44, ARID4B, ARPP19, ASAP2, ASRGL1, ASS1, ASXL2, ATP1A1,
ATP6V1B1, ATXN1, AUTS2, AZU1, B4GALT5, BEX1, BPIFA1, CALR, CAPN2, CD9, CDC25B, CDK19, CES2, CFB, CFD, CFI, CHI3L1, CHKA, CKB, CLEC3B, CLU, COL6A1, COL9A3, CP, CPD,
CPE, CRABP2, CRIP1, CRLF1, CS, CYFIP1, CYP27B1, CYP51A1, DDIT3, DEFB1, DHDDS, DLX2, DLX5, DMBT1, DMXL2, DNAJA1, DROSHA, E2F2, EGFL6, ELANE, EPCAM, EPHX1, EYA2, F13A1, F3,
FABP1, FADS1, FAM117A, FASTKD5, FDPS, FGG, FOLR1, FOXC1, FTH1, FXYD3, G6PD, GALNT14, GANAB, GLUL, GMCL1, GNAS, GPC3, GPD1L, GSR, GSTA1, GULP1, HP, IDH1, IFITM3, IGFBP1,
IL17RB, INSIG1, IPO13, ITGB1, ITGB1BP1, KCNN4, KDELR3, KIF20A, KIF5B, KLHDC10, KLHL23, KRT15, KRT19, LMO2, LPCAT1, LRP8, LSS, LYPD1, M6PR, MAPKAPK5, MARK1, MAVS, MDK, MECOM, MED1,
MGP, MICA, MKNK1, MLF2, MS4A3, MSLN, MSX1, MT1E, MT1F, MT1G, MT1H, MT1HL1, MT1M, MT1X, MT2A, MUC16, MXRA5, MYO5C, MYRIP, NDRG1, NDUFAF3, NPTX1, NQO1, NUP160, NUPR1,
OAT, ODAM, OGDHL, OGT, ORM1, OS9, PAPSS1, PCBP2, PCK1, PCOLCE2, PDZD2, PDZK1IP1, PEG10, PHLPP1, PIEZO2, PITX1, PLAGL2, PLCB1, PLSCR3, PLTP, PMM2, PPL, PPP1R1A, PPP2R2B, PRDX2,
PRR13, PRR4, PRSS21, PRSS8, PRTN3, PSME4, PYCARD, RAB13, RAB4A, RBP4, RNASE2, RNF130, RNF167, RPS6KA1, RUNX1, S100A10, S100A2, S100A8, SCD, SCGB2A1, SCNN1A, SECISBP2L, SELENBP1, SERPINA1, SERPINA3,
SERPINA5, SERPINB1, SERPING1, SERTAD2, SEZ6L2, SH3BGRL3, SLC1A3, SLC2A6, SLC34A2, SLC39A4, SLPI, SMARCA2, SNX10, SOBP, SOX9, SPCS1, SPINK1, SPRY1, SQLE, SST, ST6GAL1, SULT1A1, TF, TGFBR3, TMEM164,
TMSB15A, TMT1A, TPP1, TRIB2, TRIM2, TSC22D1, UNC13B, VAMP8, VAT1, VDR, VPS28, VSIG4, VTCN1, WASF1, WFDC2, WIF1, WNK1, ZC3HAV1, ZCCHC2, ZFP36L2, ZNF586, ZW10

Gene set: Oxotremorine-Sesquifumarate
